Organism: Homo sapiens
Source: Enrichr library LINCS L1000 Chem Pert
Set type: genes differentially expressed after treatment with a drug or compound
Resource: https://clue.io/

Up-regulated or higher (100):
- ZNHIT1 (zinc finger HIT-type containing 1)
- ARL4C (ARF like GTPase 4C)
- SMYD3 (SET and MYND domain containing 3)
- RPL18 (ribosomal protein L18)
- IGHM (immunoglobulin heavy constant mu)
- PRKAG2 (protein kinase AMP-activated non-catalytic subunit gamma 2)
- CCR9 (C-C motif chemokine receptor 9)
- CACNG5 (calcium voltage-gated channel auxiliary subunit gamma 5)
- ZRSR2 (zinc finger CCCH-type, RNA binding motif and serine/arginine rich 2)
- TANC2 (tetratricopeptide repeat, ankyrin repeat and coiled-coil containing 2)
- HSD17B11 (hydroxysteroid 17-beta dehydrogenase 11)
- BCLAF1 (BCL2 associated transcription factor 1)
- ATP11A (ATPase phospholipid transporting 11A)
- ANXA2P1 (annexin A2 pseudogene 1)
- SH3BP5 (SH3 domain binding protein 5)
- MAPKBP1 (mitogen-activated protein kinase binding protein 1)
- RETREG2 (reticulophagy regulator family member 2)
- FAM149B1 (family with sequence similarity 149 member B1)
- DDR2 (discoidin domain receptor tyrosine kinase 2)
- POLR1HASP (POLR1H antisense, pseudogene)
- CDC40 (cell division cycle 40)
- TCF12 (transcription factor 12)
- PKLR (pyruvate kinase L/R)
- ERVMER34-1 (endogenous retrovirus group MER34 member 1, envelope)
- CDKN3 (cyclin dependent kinase inhibitor 3)
- ALPG (alkaline phosphatase, germ cell)
- CARMIL1 (capping protein regulator and myosin 1 linker 1)
- DNTTIP2 (deoxynucleotidyltransferase terminal interacting protein 2)
- DLGAP4 (DLG associated protein 4)
- HEBP1 (heme binding protein 1)
- HLA-C (major histocompatibility complex, class I, C)
- ITGB5 (integrin subunit beta 5)
- AK2 (adenylate kinase 2)
- SPEN (spen family transcriptional repressor)
- ESR1 (estrogen receptor 1)
- CPS1 (carbamoyl-phosphate synthase 1)
- PLXNA1 (plexin A1)
- UTP14A (UTP14A small subunit processome component)
- GPAA1 (glycosylphosphatidylinositol anchor attachment 1)
- NALF2 (NALCN channel auxiliary factor 2)
- ATP2B3 (ATPase plasma membrane Ca2+ transporting 3)
- DNAH9 (dynein axonemal heavy chain 9)
- SNHG20 (small nucleolar RNA host gene 20)
- PYCR1 (pyrroline-5-carboxylate reductase 1)
- SOX11 (SRY-box transcription factor 11)
- SLC22A1 (solute carrier family 22 member 1)
- CLDN7 (claudin 7)
- ST8SIA2 (ST8 alpha-N-acetyl-neuraminide alpha-2,8-sialyltransferase 2)
- ETHE1 (ETHE1 persulfide dioxygenase)
- ARHGAP33 (Rho GTPase activating protein 33)
- CELF3 (CUGBP Elav-like family member 3)
- ZNF839 (zinc finger protein 839)
- ANO10 (anoctamin 10)
- EIF4B (eukaryotic translation initiation factor 4B)
- NUP62 (nucleoporin 62)
- UCP3 (uncoupling protein 3)
- LAP3 (leucine aminopeptidase 3)
- CLN5 (CLN5 lysosomal BMP synthase)
- ZNRF4 (zinc and ring finger 4)
- BBS4 (Bardet-Biedl syndrome 4)
- SIKE1 (suppressor of IKBKE 1)
- AKR1B1 (aldo-keto reductase family 1 member B)
- CHRNA9 (cholinergic receptor nicotinic alpha 9 subunit)
- ARHGAP35 (Rho GTPase activating protein 35)
- CCL25 (C-C motif chemokine ligand 25)
- FERMT2 (FERM domain containing kindlin 2)
- PPP1R14B (protein phosphatase 1 regulatory inhibitor subunit 14B)
- LOXL1 (lysyl oxidase like 1)
- CAPG (capping actin protein, gelsolin like)
- CACNG4 (calcium voltage-gated channel auxiliary subunit gamma 4)
- FFAR3 (free fatty acid receptor 3)
- GLP2R (glucagon like peptide 2 receptor)
- EN1 (engrailed homeobox 1)
- HEMK1 (HemK methyltransferase 1, mitochondrial release factors N(5)-glutamine)
- C5 (complement C5)
- HLTF (helicase like transcription factor)
- PTK2B (protein tyrosine kinase 2 beta)
- HLF (HLF transcription factor, PAR bZIP family member)
- ASIC2 (acid sensing ion channel subunit 2)
- ANXA2P2 (annexin A2 pseudogene 2)
- JPT2 (Jupiter microtubule associated homolog 2)
- SLC3A2 (solute carrier family 3 member 2)
- SLC5A6 (solute carrier family 5 member 6)
- COQ8B (coenzyme Q8B)
- TALDO1 (transaldolase 1)
- FBXL12 (F-box and leucine rich repeat protein 12)
- NPEPL1 (aminopeptidase like 1)
- HCFC2 (host cell factor C2)
- EPOR (erythropoietin receptor)
- ADH5 (alcohol dehydrogenase 5 (class III), chi polypeptide)
- DLG3 (discs large MAGUK scaffold protein 3)
- CPS1-IT1 (CPS1 intronic transcript 1)
- ZNF93 (zinc finger protein 93)
- MVB12B (multivesicular body subunit 12B)
- ADAMTS8 (ADAM metallopeptidase with thrombospondin type 1 motif 8)
- CAP1 (cyclase associated actin cytoskeleton regulatory protein 1)
- AAK1 (AP2 associated kinase 1)
- CELF2 (CUGBP Elav-like family member 2)
- KIF5C (kinesin family member 5C)
- PRSS23 (serine protease 23)

Down-regulated or lower (35):
- AAGAB (alpha and gamma adaptin binding protein)
- APC2 (APC regulator of Wnt signaling pathway 2)
- ATP8B2 (ATPase phospholipid transporting 8B2)
- BAD (BCL2 associated agonist of cell death)
- BEX4 (brain expressed X-linked 4)
- CBFA2T2 (CBFA2/RUNX1 partner transcriptional co-repressor 2)
- CD47 (CD47 molecule)
- CDK10 (cyclin dependent kinase 10)
- CDKL3 (cyclin dependent kinase like 3)
- CTNND1 (catenin delta 1)
- CTTN (cortactin)
- DCAF6 (DDB1 and CUL4 associated factor 6)
- DDR1 (discoidin domain receptor tyrosine kinase 1)
- DR1 (down-regulator of transcription 1)
- ECEL1 (endothelin converting enzyme like 1)
- GFAP (glial fibrillary acidic protein)
- GINS3 (GINS complex subunit 3)
- H2BC21 (H2B clustered histone 21)
- HLA-F-AS1 (HLA-F antisense RNA 1)
- INO80B (INO80 complex subunit B)
- ISL1 (ISL LIM homeobox 1)
- JADE2 (jade family PHD finger 2)
- KRT31 (keratin 31)
- LHFPL6 (LHFPL tetraspan subfamily member 6)
- MAGI1 (membrane associated guanylate kinase, WW and PDZ domain containing 1)
- MELK (maternal embryonic leucine zipper kinase)
- MRM1 (mitochondrial rRNA methyltransferase 1)
- NCR3 (natural cytotoxicity triggering receptor 3)
- NMT1 (N-myristoyltransferase 1)
- OXCT1 (3-oxoacid CoA-transferase 1)
- P2RY2 (purinergic receptor P2Y2)
- PTPN12 (protein tyrosine phosphatase non-receptor type 12)
- UBE3C (ubiquitin protein ligase E3C)
- ZNF10 (zinc finger protein 10)
- ZNF862 (zinc finger protein 862)

Set: CPC019 HEPG2 6H-BRD-K08448573-10.0
